Set: MCF7 CURCUMIN 10UM 24H
Species: Homo sapiens
Database: Enrichr library Sciplex Drug Perturbation Signatures 2025
Set type: genes differentially expressed after treatment with a drug or compound
Resource: https://jaspar.elixir.no/

Up-regulated or higher (498):
NHS ARRB1 VGLL4 EXOC7 USP25 MACROD2 EHMT1 RPTOR CCSER1 THSD4 FNBP1 NAA25 FAM193A IGFBP4 D2HGDH ABI1 TFF1 SYNE2 GREB1L PRRC2C TRERF1 FAF1 KANTR GTF2I PSMD1
NXNL2 DOCK9 WDR20 ATXN1 SRGAP1 GPALPP1 MYO5C NR6A1 CENPF SULF2 ZHX1 SIL1 DIDO1 MUC16 GNS JARID2 AHNAK WNK1 LUC7L3 NFIB TOM1L1 RAPH1 RAD9A PPP6R3 PSMB5
BRWD1 SLC24A3 ACACA CCSER2 BRD2 SLC22A23 THRAP3 ARID2 PSD3 FHIT PUM2 GPC6 EIF2AK1 AMBRA1 NUDT5 ZYG11B LARP4 ARFIP1 VRK2 FOXRED2 RAD23A EEF1D CERCAM NELFB UBAC1
NR2F2 PRPF6 SH3GL1 HIP1 KIF14 USP34 UGGT2 DCDC2 ERGIC3 PLEKHA7 BLTP3B SPG7 GNAS EFNB2 NELFCD TTC3 BAZ2B ATXN7 UGDH OSBPL9 GOLM2 PLEKHB2 HNRNPU PIP5K1A ACBD6
CHKA MAP4K3 FBXW11 ASB8 CHD1 PHACTR4 TLN1 DENND4C MIDN ZNRF1 FIGN TMEM238 UBXN4 GNA14 PTPN21 PRKCE FGFR1 ADCY1 HADHA CCNY FGGY PDXDC1 SFTPA2 ARRDC1 BACE1
KPNA1 ABAT EIF4G3 KIDINS220 TMPO ADAMTS19 ARHGAP24 RALGAPA1 DSPP ABCC3 BMPR1A NDUFS8 ARHGAP35 PDIA3 SYT7 PSMA7 CHD6 SCAMP2 ELOVL2 TAF9 TPBG CNNM4 UGCG WWP1 EEIG1
KRT18 MSH2 UBL3 H2BC5 MAST2 ADGRL1 OLA1 GREB1 DLGAP5 TMX1 RBM25 MAGI3 ESCO1 XPR1 USP47 KDELR1 PILRB SPAG9 DDRGK1 SLC9A7 PALM N4BP2L2 AK1 CEP350 RDH11
CNKSR3 TRPS1 SRGAP2C BRD3 ROCK2 FASN NRIP1 TIAM2 TMEM87B MAPK9 CEP78 XRN2 SBF2 SYNGAP1 NEK7 PPP4R3B EXOC2 NKTR ANK3 ATN1 DRAM1 SLC22A5 DHX29 CHD4 PDS5B
ANKRD12 RANBP17 PRKAR2A RABGAP1 CRK HADH TRIM37 FBXL5 HOMER2 NCOA4 ESR1 FGD4 EMP2 ATP13A2 NRG3 FBXW7 VPS8 HM13 CDC42BPA ADGRV1 NBEA H2AC6 MALRD1 PLIN3 TUBD1
DOCK1 CNOT2 PDHX MSI2 MIA2 TM9SF4 NEDD4L TMEM117 UBQLN1 RAD51B ENDOV SPATS2 ANKS1B CFAP161 NSMCE2 TRAPPC9 DIP2C CLOCK APP SERINC5 CTPS2 TAB2 R3HDM1 IFT57 GLCCI1
TBL1X CSNK1D ABHD17C ANP32A AP1G1 SSH2 CUX1 SLC38A1 SPOP DYNC1H1 PPM1L MAN1A2 CDPF1 AP3B1 CELF1 PTPRE MBNL1 DPYD NCAPG2 TMEM64 VAV3 SRPK2 MZT2B MDN1 SHANK2
SCLT1 RABEP1 DST PSMA4 AGPAT3 DUSP4 VKORC1L1 BABAM2 PPP1R12B ARL15 ZFHX3 ATP5PB EEF2K PICALM AKAP10 TIAM1 VCP FZD6 LRCH1 LRP1B WWOX NCBP1 SMYD3 RNF24 MRTFB
PPP6C GIGYF2 CAMTA1 INSIG1 PHC3 DLGAP4 GNPTAB PHIP SRSF3 SETD2 PPP1R12A CAMK1D BPTF SACK1B SPTSSB TYW1 ZNF609 HDGF PLXDC2 PCNX1 SRPK1 UBR1 FUS ZNRF3 LRP5
GSPT1 DOP1A MKLN1 GSR SHOC2 KPNB1 BCAS3 TMEM144 XKR6 PTGES2 LARP1 ATRAID RPS8 FMN1 FBXL17 NIN PARD3 KMT2A SCAF8 HSPA8 VIRMA ITSN1 FOCAD PSMB7 FLNB
VPS13B ETFA UBXN7 GPHN TFAP2C DIP2B INO80 SNRPB KTN1 PHTF2 SLC25A29 TRPM7 DENND4A SYCP2 IGF1R AKAP8L YIPF4 ERBB4 BTBD2 PMEPA1 SLC25A1 AMMECR1 GAN CELSR2 RPS4X
PPP6R2 CNOT4 LYRM4 SCAF1 FBXW8 CHFR TSC22D2 STC2 TTC17 MPP2 PCMTD1 TRIM33 COG5 NECAB1 SSH1 MAMLD1 TMEM63B NHSL3 TTC28 FAM120C DGKD ABHD2 NPLOC4 RPN2 CCNL1
DDAH1 GPBP1L1 ZMYND11 MARK3 HECW2 DNMBP SCYL1 PTPRG LMNB2 GATAD2A CPSF7 TAOK1 MLPH RFX3 MLLT10 AURKA SCD HIPK3 SLC39A6 PI4KA CDKAL1 HSCB NBPF19 FAF2 SLC38A2
ARHGAP32 NR2C2 TMEM65 SLC37A1 KLHDC2 R3HDM2 GATA3 PCDHB16 PHACTR2 TBL1XR1 PAN3 TMEM135 PNPLA8 SOS1 CD81 PATJ NRCAM ICMT ELOVL5 MYO1D TFAP2A JAK2 PLCB4 RAB7A LRMDA
SCAPER ATF7IP2 TRNAU1AP ISOC1 PPP4R3A WDFY3 ZNF804B PTPN13 UBTD2 TGIF1 BOD1L1 SFXN2 GRAMD4 TENM3 RALGPS2 PDZRN3 ULK1 NFAT5 CNOT6 INPP4A MYO9A SLC38A9 AKAP9 INPP4B PGCKA1
MAPK14 SHTN1 UBR4 CSTPP1 AAK1 DNAJC1 PTPN2 ENTREP1 ITPR2 POM121 LMBR1 CLTC RNF111 ADAM10 TMEM179B PTK2 PAPSS1 ARMC9 FBXW4 NRDE2 TAX1BP1 CDC25C EEA1

Down-regulated or lower (498):
NUCB1, OSBPL10, ERGIC1, ASAP2, ELOF1, STK24, CREB1, MYO15B, APPBP2, TUBB4B, ATP2B1, EGR1, EPHA4, RAB31, NEMF, ZFP36L1, DCAF7, LCORL, TGFB2, UBTF, RPL10A, DGCR2, COA7, SSBP3, UGGT1,
POLR2A, CSRP1, NT5DC1, SLC44A2, SLC1A5, RPL15, RPL31, ACTG1, ELF2, DDX46, PLEKHF2, ZC3HAV1, PTPRA, STRN, RPL13A, SLC20A2, PABPC1, RICTOR, ZNF33A, CSNK1A1, SPTAN1, ENO1, PPA2, EIF2S1, CHLSN,
NCAPD2, ISG15, CCND1, MTDH, SHROOM3, PDCD4, WWC1, RPS10, LMNA, NPAS3, DSCAM, PPDPF, OSBPL1A, SEPTIN6, SLX4IP, SCFD1, COX8A, ROMO1, GALC, MYO5A, RPLP2, PIP4K2A, VPS72, MYL6, RPS29,
HNRNPA1, HSP90AA1, DCTN5, KRT19, ENSA, BASP1, VMP1, EIF5, ABCF2, SERPINA3, MAP4, GAPVD1, TLK2, SAPCD2, REST, CDK13, KIF22, BAIAP2L1, HLA-E, NMD3, BCAS1, NAA15, UBE2G2, CHCHD3, KIF23,
RPSA, TPT1, MYO10, DIP2A, HSH2D, PFDN4, LRRC58, SRGAP2, MMS22L, PFKL, SPECC1, FBXO42, LGALS3, RPL38, NR4A1, ELP4, PCBP2, YWHAE, CYP1B1, IDH2, NEDD9, LLGL2, ZFAND6, EIF2AK2, SYT10,
XPO6, PRKCA, SKA2, ZKSCAN1, SINHCAF, DLGAP3, AFF4, UNK, DLG5, TPM1, MRPL13, RPS17, PAWR, PSME1, ANKRD28, MGA, FKBP5, PIAS1, UBA52, RPL36A, ATP9A, NFE2L2, SPPL2A, MRPS35, PRKRIP1,
ASAP1, AP2M1, TEX2, NPNT, PDLIM5, ARB2A, HNRNPR, NUCKS1, UBAP2, CSDE1, DSTN, RPL32, PCLO, RANGAP1, IGFBP5, ATAD2, MAP3K5, ELAPOR1, FLNA, PRKDC, POGZ, TUBA1B, NDUFS1, SDK1, ACSL3,
LRP11, SRSF4, RCOR1, SYTL2, BSG, LGALS3BP, PKM, RFWD3, RNF115, RPLP0, COL4A5, TAPBP, SCAI, NEBL, RPL14, DEPTOR, RPL37, TRAP1, PUS1, GRN, TRIP11, RPS5, PHB2, MACC1, DDOST,
SLF2, BZW2, SMAD2, GNAQ, INSR, UBE2H, PDXK, VCL, LAPTM4A, TMSB10, RAP1B, MB21D2, PARP14, GMNN, NMRAL1, OGDH, RPL5, RBM39, GPATCH2, USP32, SPTLC2, WEE1, TBC1D5, NCOA3, CPT1A,
RESF1, SAP30BP, CLASP1, DHX15, RPL37A, DNAJA1, BCL2, GINS1, PIK3R1, AGO2, CPEB3, ENOSF1, H3-3B, CAPNS1, TMEM164, PPP2R5E, LARS1, STRBP, NOP58, SPTBN1, APRT, UBA6, LOC102724023, TMBIM6, ELP2,
KIAA1191, MBOAT7, FAU, HIBADH, AGAP1, TMTC2, DLC1, NRBP1, MED13, IFI6, USP8, CALCR, RPL29, RPS6, PRR11, PTRH2, DNPEP, SMURF1, REV3L, YWHAZ, KDM2A, TRIM14, MED13L, ACTN4, TPM4,
LOC112694756, RPLP1, AP2S1, NT5C3A, PEAK1, ATF6, NUDC, RPL39, ATP2A2, HELZ2, FOXA1, RAB22A, PSMD8, BRI3BP, LARGE1, RPL28, RPS11, TPM3, UBE2D2, SMURF2, TSEN2, TNPO3, NCAM2, DIAPH1, SPNS1,
TPI1, VDAC2, CASZ1, RPS18, OGA, MGMT, RPL30, RBL1, PREX1, MAPK6, LPP, KAT6B, NF1, TMOD3, CUTA, TCF7L2, P4HB, HEATR6, HELZ, CEMIP2, UTRN, PPP2R5C, TET2, ESRP1, SARS2,
MAP3K2, NFX1, TOP2A, RSBN1L, HERC6, LPCAT1, KIAA1671, DAAM1, UBC, PTMA, COPE, ANP32B, LITAF, RPS9, GAPDH, COX6C, MAST4, HLCS, MYH9, CCNI, MAP3K20, CALR, RAB5A, PHGDH, OSBPL8,
PTGES3, PRICKLE2, G3BP1, RBM47, PCED1B, FTL, ARPC2, DDX24, EEF2, GART, RRP1B, LRIF1, ITGB4, ARL6IP1, MREG, AOPEP, SLC35D4, HDLBP, PPP3CA, SETDB1, LY6E, PDCD7, RPS6KA5, CYRIB, APBB2,
PARP9, TULP4, JUP, MRPS34, RPL12, XYLT1, RPS14, PSMD6, CST3, HMCN1, PROC, PRELID1, RAB6A, MAP4K4, RACK1, MACROD1, EIF1, STAT1, DCAKD, E2F3, RTN4RL1, CFAP44, SEC31A, SMIM14, PPP1CA,
TMEM150C, FGF13, RPS21, RPL35, IRS2, NAV2, DYNC1LI2, RNF10, ARF4, LAMP1, NRP1, CFAP97D1, BMP7, NUP155, EIF4E, RPS6KB1, RPS3, KPNA4, BTBD9, CANX, SEC16A, DIS3L, FOXK1, RPS12, CAPZB,
IMMP2L, SND1, LYPD3, HSP90B1, PIEZO1, SYAP1, RALY, MRTFA, FOXP1, FN1, RNF130, B4GALT1, ANKFY1, HSPB1, KMT5B, ATRNL1, IFITM3, KRT8, CSNK1G1, TUFM, RPL8, CTSD, TBCD, HSP90AB1, MCM9,
AGR2, HSF1, RHOBTB3, EZR, DYM, CDC42BPB, SCAF11, MTMR14, IFI27, UCP2, POTEF, TMSB4X, PSMC5, LONRF2, PPP3CB, RPL23A, ADAR, PACSIN2, ITGB1, APOD, CDK17, GALK2, KDM3A, RAB3GAP2, BAZ1A,
UACA, EIF3B, SEPTIN7, BMPR2, ERBB3, ILF3, RNASE1, GRB2, EIF4A1, CCT2, H1-10, RPS19, RPL7A, BRIP1, AFF1, TOB2, SEC13, CTBP2, SERINC3, RAB14, SRP54, BRD4, EZH2
